# CPC010 HT29 6H-homoharringtonine-10.0

Organism: Homo sapiens
Source: Enrichr library LINCS L1000 Chem Pert
Set type: genes differentially expressed after treatment with a drug or compound
Resource: https://clue.io/

Up-regulated or higher (267):
AAR2, AASS, ABCA5, ABCG4, ABO, ABRAXAS2, ACAP1, ACTL8, ACTN1, ADAMTS7, ADCYAP1, ADORA1, ADRA2A, ADRA2B, AK2, AMDHD2, ANGPTL2, ANKRD10, ANKRD17, ANKRD6, ANXA4, AOC4P, AP2S1, APC, APOE,
APOO, AQP1, ARG2, ARHGAP33, ARHGAP35, ARHGEF3, ARID5B, ARPC4, ART1, ASIC2, ATAD3A, ATG9A, ATP11A, ATP1B2, ATP2B1, ATP2B2, ATP2B4, ATP5F1C, ATP5MJ, ATP6V0E2, ATP6V1C1, ATPAF2, AURKA, BAG4, BAP1,
BCL7C, BECN1, BIRC5, BMAL2, BOP1, BSPRY, BTD, BTK, C11orf71, C1orf116, C1QA, C1QB, C3orf52, CA14, CA4, CACNA1B, CACNG4, CACNG5, CALM3, CALU, CAPN10, CAPZB, CARMIL1, CASP5, CCDC59,
CCHCR1, CCL18, CCL25, CCND2, CCR9, CD44, CDADC1, CDC45, CELF3, CENPF, CEP104, CEP131, CEP85, CFH, CGREF1, CHD8, CHI3L1, CLDN7, CNIH3, COL1A1, COPZ2, COQ6, CPS1, CPS1-IT1, CRAT,
CREB1, CRHR1, CRISP1, CRKL, CSNK2A1, CSTF2T, CTBP1, CTTN, CXCL13, CXCR4, CYLD, CYP3A7, CYP46A1, DAG1, DCAF4, DCHS2, DCLRE1C, DCTD, DDX17, DDX28, DGCR11, DHPS, DICER1, DNAAF2, DPM2,
DPYSL3, DR1, DSG2, DUSP5, DYRK2, DYSF, EDA, EDEM3, EGFR, EHD2, EI24, EIF1AX, ELF5, EN1, EPOR, ERAP1, ESR1, EVI5, EWSR1, FAM149B1, FAM168B, FAM174C, FANCG, FBXL12, FCGR2A,
FDFT1, FGF5, FLOT1, FNBP1, FOXC2, FOXF1, FOXJ2, FRY, FUS, FZD8, GABRB2, GABRB3, GALNS, GALNT2, GARRE1, GATA4, GCFC2, GHITM, GIN1, GINS2, GLP2R, GLRX3, GP5, GPR107, GUCA1A,
GZMA, H2BC4, HADH, HCFC2, HDAC6, HDC, HEG1, HEMK1, HFE, HGD, HIC2, HIGD1B, HIGD2A, HK1, HLA-C, HLF, HNF4G, HOMER2, HOPX, HOXD1, HSF1, HSPH1, HTATSF1, IGHM, INKA2,
ITGB3BP, ITPR1, IVNS1ABP, JPT2, KCNK1, KIF5C, KLHL21, LAP3, LINC00597, MAMLD1, MAP3K7, MPC2, MYRF, NABP1, NALF1, NOP14, NOS3, NOX4, ODAD2, ODR4, OGFOD3, OXA1L, P4HA2, PCGF2, PHGDH,
PHKB, PKP3, PNP, PPIL2, PPP1CC, PPP6C, PRCP, PRKAG2, PRKAR1A, PRKAR1B, PRR7, PTPRF, PWP1, RAC2, RAD50, RASL12, REG1CP, RHOV, RNF167, RTCB, SH3BP5, SLC37A4, SMC1A, SORBS3, SOWAHC,
SPAG7, SSBP2, SYK, SZRD1, TAF1A, TAF4, TCERG1, TLCD3A, TMCO1, TP53BP1, TRIM13, UBE2C, UTP14A, VWA7, XPNPEP2, XPO7, ZNF586

Down-regulated or lower (80):
CUL9, BTF3P11, GTF3A, APOA1, ABCF3, CYP2E1, METTL4, PTMA, ACAA1, TGM2, ELK4, DTNB, NALF2, USP14, ALDOA, IGHM, EIF1, CCL18, CNTNAP1, FAM222B, EPOR, C14orf93, NEU2, NGRN, GNL3L,
RETREG2, FHL1, GRID2, BABAM2, B4GALT7, HMGN5, EMILIN1, ALDOB, ATP2A3, COPB2, CASP7, NAV2, APC2, AJAP1, DSP, CHD3, GATA1, SPICE1, CRYBB1, CRISP3, EPS8L2, SIGLEC8, CHKA, RFX5, FOXM1,
CD14, ACHE, IDUA, ITSN1, PTK2, CLASP2, STAT5B, ELP4, CRK, ANXA2P3, ARMC8, HNRNPL, SMNDC1, DNAJB1, ADRA1A, RPL39L, DKC1, AP3S2, PSMD10, BDH1, HILPDA, MACF1, FKBP1A, DDX47, RPAP1,
ATP5PF, KCND3, KDR, FAM174B, KAZN
